kanamycin-1609
Homo sapiens, Harmonizome dataset CMAP Signatures of Differentially Expressed Genes for Small Molecules

Set type: small molecule perturbation
Association: gene-small molecule associations by differential expression of gene following small molecule perturbation
Measurement: gene expression by microarray

Increased expression (99):
- VAMP4 (vesicle associated membrane protein 4)
- OLFM1 (olfactomedin 1)
- NRSN2 (neurensin 2)
- EEF1D (eukaryotic translation elongation factor 1 delta)
- SZRD1 (SUZ RNA binding domain containing 1)
- NR1H3 (nuclear receptor subfamily 1 group H member 3)
- TSSC4 (tumor suppressing subtransferable candidate 4)
- PIMREG (PICALM interacting mitotic regulator)
- MTHFSD (methenyltetrahydrofolate synthetase domain containing)
- CYB561 (cytochrome b561)
- ZNF43 (zinc finger protein 43)
- MAP4 (microtubule associated protein 4)
- TAP2 (transporter 2, ATP binding cassette subfamily B member)
- FKBP1A (FKBP prolyl isomerase 1A)
- OGA (O-GlcNAcase)
- FOLR1 (folate receptor alpha)
- NTRK3 (neurotrophic receptor tyrosine kinase 3)
- APOD (apolipoprotein D)
- CUX1 (cut like homeobox 1)
- RAP1GAP (RAP1 GTPase activating protein)
- YIPF4 (Yip1 domain family member 4)
- SIDT2 (SID1 transmembrane family member 2)
- USP34 (ubiquitin specific peptidase 34)
- CLSPN (claspin)
- AGGF1 (angiogenic factor with G-patch and FHA domains 1)
- RBM19 (RNA binding motif protein 19)
- EFEMP2 (EGF-like fibulin extracellular matrix protein 2)
- KCNS1 (potassium voltage-gated channel modifier subfamily S member 1)
- RETREG2 (reticulophagy regulator family member 2)
- APBB2 (amyloid beta precursor protein binding family B member 2)
- KLHL20 (kelch like family member 20)
- HUS1 (HUS1 checkpoint clamp component)
- PTGES (prostaglandin E synthase)
- SOD3 (superoxide dismutase 3)
- ATG5 (autophagy related 5)
- CDCA3 (cell division cycle associated 3)
- CNNM2 (cyclin and CBS domain divalent metal cation transport mediator 2)
- BLTP1 (bridge-like lipid transfer protein family member 1)
- PLCD1 (phospholipase C delta 1)
- CCL20 (C-C motif chemokine ligand 20)
- KCNJ5 (potassium inwardly rectifying channel subfamily J member 5)
- ABCA11P (ATP binding cassette subfamily A member 11, pseudogene)
- SAP30L (SAP30 like)
- SFTPC (surfactant protein C)
- TRAF1 (TNF receptor associated factor 1)
- USF2 (upstream transcription factor 2, c-fos interacting)
- F12 (coagulation factor XII)
- DOP1A (DOP1 leucine zipper like protein A)
- GSTM5 (glutathione S-transferase mu 5)
- WDTC1 (WD and tetratricopeptide repeats 1)
- PRR4 (proline rich 4)
- PGAP4 (post-GPI attachment to proteins GalNAc transferase 4)
- SEC31B (SEC31 homolog B, COPII component)
- HOXC4 (homeobox C4)
- WFS1 (wolframin ER transmembrane glycoprotein)
- CHRNA3 (cholinergic receptor nicotinic alpha 3 subunit)
- MINDY3 (MINDY lysine 48 deubiquitinase 3)
- SPN (sialophorin)
- VAV3 (vav guanine nucleotide exchange factor 3)
- CSTF2T (cleavage stimulation factor subunit 2 tau variant)
- RHBDD3 (rhomboid domain containing 3)
- MTF1 (metal regulatory transcription factor 1)
- ZFYVE26 (zinc finger FYVE-type containing 26)
- CLN8 (CLN8 transmembrane ER and ERGIC protein)
- AAK1 (AP2 associated kinase 1)
- SEC22A (SEC22 homolog A, vesicle trafficking protein)
- ELMO2 (engulfment and cell motility 2)
- SLC6A13 (solute carrier family 6 member 13)
- MUC5AC (mucin 5AC, oligomeric mucus/gel-forming)
- GOT2 (glutamic-oxaloacetic transaminase 2)
- RAMP1 (receptor activity modifying protein 1)
- MYL10 (myosin light chain 10)
- SLC50A1 (solute carrier family 50 member 1)
- THADA (THADA armadillo repeat containing)
- FAM153A (family with sequence similarity 153 member A)
- CNOT3 (CCR4-NOT transcription complex subunit 3)
- SNHG14 (small nucleolar RNA host gene 14)
- CBX4 (chromobox 4)
- RNF2 (ring finger protein 2)
- TIAM2 (TIAM Rac1 associated GEF 2)
- E2F1 (E2F transcription factor 1)
- SON (SON DNA and RNA binding protein)
- DDR1-DT (DDR1 divergent transcript)
- GAB2 (GRB2 associated binding protein 2)
- TPI1 (triosephosphate isomerase 1)
- MAP3K9 (mitogen-activated protein kinase kinase kinase 9)
- CAP2 (cyclase associated actin cytoskeleton regulatory protein 2)
- DEDD (death effector domain containing)
- REEP1 (receptor accessory protein 1)
- SLC11A1 (solute carrier family 11 member 1)
- TBC1D30 (TBC1 domain family member 30)
- NOS1 (nitric oxide synthase 1)
- DNAJB12 (DnaJ heat shock protein family (Hsp40) member B12)
- PAF1 (PAF1 component of Paf1/RNA polymerase II complex)
- CLN6 (CLN6 transmembrane ER protein)
- FZD2 (frizzled class receptor 2)
- MTRF1L (mitochondrial translation release factor 1 like)
- RRBP1 (ribosome binding protein 1)
- ZHX3 (zinc fingers and homeoboxes 3)

Decreased expression (99):
ABHD18, ACO1, ACOT8, ACTR8, ACVR1, AP1G2, APBB3, ATAD2B, ATP6V1F, BATF, BCCIP, BCL2L14, C10orf88, C11ORF48, C11orf68, C1GALT1C1, C6orf47, CD248, CD33, CD82, CFAP74, CHEK2, CHRNB2, CIC, CLDN15,
COLGALT2, COQ3, CRYL1, CTDP1, CYP2A7, DAAM1, DCLRE1A, DPP3, DPY19L4, DUSP5, DYSF, ERCC2, ETHE1, EXD2, FBXL4, FES, FOS, FTH1P5, GMCL1, GOLPH3L, GSR, HDAC9, HJURP, IDO1, IPPK,
IRF2BP1, ITGAV, KLHL21, KMT5A, MARCKSL1, MNAT1, MORC3, MPV17, MUL1, MYL12A, NEDD4, NOC2L, NRGN, NUBP1, OGDH, PAFAH1B3, PAQR4, PCDHGB5, PCNP, PIK3C2B, PISD, PITPNM1, PNRC1, POU2F1, PSKH1,
PTGER2, RAB20, RESF1, RIT1, SELP, SESN1, SLC22A4, SLC4A1AP, SMU1, SPR, TAF5L, TBL1XR1, TENT5A, TERT, TMA7, TNKS2, TOMM34, TOPORS, TPST2, USP8, WDR82, XPA, XRCC1, ZNF282
